# Glaucoma C0017601 mouse GSE3554 sample 260

Organism: Mus musculus
Source: Enrichr library Disease Perturbations from GEO
Set type: genes differentially expressed in disease samples or models against controls
Resource: http://www.ncbi.nlm.nih.gov/geo/

Up-regulated or higher (290):
1110014L15Rik, 1110035H17Rik, 1200015M12Rik, 1700015C15Rik, 1700116B05Rik, 1810013A23Rik, 2310007J06Rik, 2310035P21Rik, 2410004I01Rik, 2410021H03Rik, 2410124H12Rik, 2610312I10Rik, 2810043O03Rik, 2810408B13Rik, 2810427A07Rik, 3000002C10Rik, 3110053B16Rik, 3930401B19Rik, 4632427E13Rik, 4733401A01Rik, 4930447C04Rik, 4930556N09Rik, 4930578M01Rik, 4931432E15Rik, 4933404I11Rik,
5730507C01Rik, 6720407P12Rik, 8430436C05RIK, 9330109K16Rik, A130088B03Rik, A2m, A330076H08Rik, A430108E01RIK, A930008B05Rik, Abhd3, Adm, Ahsa2, AI314760, AI503316, Akr1c14, AL023051, Aldh3a1, Amy1, Angptl7, Ank2, Anxa1, Aox1, Apela, Arhgdib, Arhgef5,
Arl6ip1, Ascc3, Atosa, Atp10d, AU016916, AU021001, AU024581, AW112010, AY036118, B2m, B930096F20RIK, BC030499, BC030870, BC100530, Bcas1os2, Bicra, Bub1b, C030014L02, C1qb, C1rb, C3, C430045I18Rik, C4b, Ccdc169, Ccdc39,
Ccdc81, Ccl12, Ccl2, Ccn2, Cd14, Cd274, Cd53, Cdh1, Chi3l1, Chordc1, Clic6, Cltrn, Col27a1, Cp, Cpap, Creg2, Crh, Csrp3, Ctla2a, Ctla2b, Ctss, D030002E05Rik, D130084N16Rik, D1Ertd564e, D2Ertd93e,
D330022H12Rik, D4Ertd298e, D9Ertd256e, Dcdc2c, Defa24, Defa31, Dgki, Dnaaf19, Dnph1, Drgx, Dusp1, E030016H06Rik, Ecscr, Ect2, Efemp1, Efr3a, Esco1, Esyt3, F13a1, Fam199x, Fcgr4, Fhip2b, Fndc1, Fus, Gbp10,
Gbp3, Gfap, Gjb2, Gje1, Glb1l3, Glycam1, Gm13430, Gm14419, Gm14434, Gm17396, GM19491, Gm19710, Gm20740, Gm5126, Gm6146, Gm8203, Gpr137c, Gpr179, Gprasp1, Gpx3, Gria2, Grm8, Gtsf1l, H2-Q7, H2ac25,
H3c14, H3c15, H4c2, Hamp2, Hnmt, Hnrnpa2b1, Hnrnph1, Homer1, Hspa2, Ifi27, Ifit1, Ifitm1, Ifitm2, Ifitm3, Ifna1, Ifna9, Il13ra2, Immp2l, Ipp, Irf6, Irf9, Itpripl2, Jmjd1c, Kcne4, Kyat3,
Lcn2, Lipo1, LOC100504348, LOC100504841, Luzp2, Ly6a, Ly75, Ly86, Lypd2, Lypla2, Lysmd3, Lyz1, Lyz2, Lyzl1, Malat1, Matn2, MGC7817, Mlf1, Mog, Ms4a6c, Myzap, Nat1, Neat1, Nlgn3, Nron,
Nupr1, Oas1b, Oasl2, Olfml3, Osbpl8, Otor, Pbdc1, Pcolce, Pde6c, Pglyrp1, Pik3r5, Plekha6, Pls1, Plscr2, Pnrc2, Prickle3, Prmt8, Proscos, Qpct, Rab32, Rab6a, Rcn3, Rdh16, Rdh9, Rgr,
Ripk4, Rmst, Rnase4, Zfp36, Rnpc3, Rpe65, S100a11, S100a6, S1pr3, Saa2, Scgb1b2, Serpina3n, Serping1, Sgip1, Sh2d1a, Sh3bp2, Shisal2b, Skap2, Slc16a12, Smagp, Smarca1, Snhg11, Snord47, Snx11, Socs3,
Spry3, St6gal2, Stab2, Stc1, Steap4, Synpo, Tcea3, Tcp10a, Tesk2, Tex19.2, Tfap2b, Tff3, Thnsl2, Tifa, Tlr3, Tm6sf1, Tmem176a, Tmem184b, Tmem63a, Tmem81, Tnfsf10, Tpgs2, Trib2, Trim75, Tspan12,
Ttc14, Tvp23b, Vax2os, Vwa5a, Wdr27, Xist, Xlr3b, Xlr4c, Ywhaz, Zbtb38, Zcchc10, Zcchc7, Zfp268, Zfp53, Zfp950

Down-regulated or lower (310):
Golga5, Zfp414, 5730480H06Rik, Arsg, Klhl29, Lrp4, Ptpmt1, Shank2, Cbr3, Odc1, Aars1, Gstz1, BC017158, Mzt2, Gorasp2, Slc35g1, Pdk4, Ramp3, H2ac19, 4930570G19Rik, GM20215, Cyp2j9, GM6453, Bmp4, Tmem222,
Pcif1, Pnpla7, Lonp1, Gm5112, 4930465K10Rik, Tk2, Frmpd1, Phrf1, Tulp1, Clp1, Dleu7, Apex1, Gtf3a, Hbb-b1, Rcc1l, Pold2, Rbmx2, Por, AI195381, Myl9, Thbs4, Defb9, Stard10, Ttc8, C87436,
U2af1l4, Slc22a23, Rint1, Kars1, Zscan21, Tmem86a, Slc10a4-ps, Tcim, Hba-a1, Haus1, Malsu1, Limd1, Sult1a1, Hdac3, Cpa2, Fxn, Mtag2, Col19a1, Cerk, Mrpl46, 9530056K15Rik, Tatdn2, Asb8, Dio2, Bend3,
Hmgb3, Pogk, Mybbp1a, Kcne2, Crygn, Stra6, Tssc4, Cdk11b, Cryba4, Rbp4, Fcrl2, Evc2, Kti12, Eid2, Adrb2, Ppm1g, Snx24, Gm4285, Kcnk2, Bhlhe23, Ercc3, Aurkaip1, Crygd, Rpa3, 4930526I15Rik,
Prph2, Dhx8, Flywch2, Fmnl3, Sbsn, Cyp2j6, Smim8, 9230110K08Rik, BC031361, Prpf8, Gtf2h2, Hscb, Ano1, Igfbp6, Rtl8a, 2610028H24Rik, Cul2, 9430098F02Rik, Tek, LOC100040377, Mcm3ap, Opn1mw, Fam89a, Nfkbil1, Efcab7,
Chrnb1, Zfp428, Prmt1, AW111846, Dynlt2a3, Ecsit, Rhbdd1, Ptges2, Crybb2, Rad1, Gm8273, Pkp2, Gm10199, AI413582, Bmp2, Cspg5, Srebf1, Neurod6, Zkscan4, Shisa4, 1700007L15Rik, Gm46901, Ndufb4, Mrs2, Pih1d2,
Gm20735, Mmaa, Crabp2, AI506816, Dolk, Lyve1, Hmx1, Erich6, Qrsl1, Gtf3c3, Pigg, Best2, Scn1b, Dct, Dusp4, 5430414B12Rik, Grhpr, Piwil2, Dph5, Camta2, Pno1, Gm7334, Ssc4d, Scand1, Drg2,
Crygb, Myo16, Cpsf1, Tnfsf13, Igsf8, LOC100504707, Kat5, Peg10, Klkb1, Endog, Pradc1, Gramd1a, Cdkn1c, Igsf9, 2810013P06Rik, Cdca7l, Abcb6, Ncln, A330094K24Rik, Bmper, 2410006H16Rik, Wdr36, Jchain, Bap1, Slc7a1,
Thoc5, Cldn5, Igf2bp2, Ptprn, Tubb3, Ruvbl2, Mtmr10, 1110020A21Rik, Prpf18, Ccn4, Kmt2b, Prdm1, Itm2a, Spns1, Htra1, Ebag9, Sec14l2, Vps37b, Egflam, 4930563E18Rik, Cd24a, Gm13629, Tafa4, Prox1os, Nucb2,
Afg1l, Srgap1, Rbks, Unk, AI448984, 4732491K20Rik, Zfp784, B130034C11Rik, Selenbp1, Tac2, Med4, Vip, Carns1, Cdc34, Fastkd5, Zng1, Mtif3, Gm17586, Gm10699, GM19831, Brf1, Xkr6, Gm38457, Esrp1, Lzts3,
Fscn2, Col6a3, G6pdx, Pmm1, Slc19a1, Cryba1, Nsmce3, Ccdc62, Drd4, Utp14b, Serpine2, D430019H16Rik, Il22, Med16, Cwc27, Gm7854, Stoml2, Hspb6, Gm15666, 2310075K07Rik, Tnip1, Ptpn20, Bcdin3d, Actl6b, Prmt6,
Rps4l, Tspyl3, Cep131, Zfp113, 3830408C21Rik, Pdgfc, D430033H22Rik, Zfta, Rfwd3, Crybb3, Slc22a29, Leo1, Gm10034, Zwilch, Smpd2, Tefm, Zfp112, Ccs, Med27, Igfbp1, AW492981, Mrpl55, Zfp354a, Rprm, Mrps28,
Slc39a11, Gm11772, Hddc2, Zfp446, Acadvl, Tyrp1, Drc2, LOC102631739, Crxos, Rftn1

Study: GSE3554
